# LJP008 HEPG2 24H-PD-0325901-0.04

Organism: Homo sapiens
Source: Enrichr library LINCS L1000 Chem Pert
Set type: genes differentially expressed after treatment with a drug or compound
Resource: https://clue.io/

Up-regulated or higher (128):
- ABAT (4-aminobutyrate aminotransferase)
- ABHD4 (abhydrolase domain containing 4, N-acyl phospholipase B)
- ACAA1 (acetyl-CoA acyltransferase 1)
- ADGRG1 (adhesion G protein-coupled receptor G1)
- AGT (angiotensinogen)
- AKR1C3 (aldo-keto reductase family 1 member C3)
- ALDH3B1 (aldehyde dehydrogenase 3 family member B1)
- ALDH6A1 (aldehyde dehydrogenase 6 family member A1)
- ANG (angiogenin)
- ANOS1 (anosmin 1)
- ANXA6 (annexin A6)
- ARL8B (ARF like GTPase 8B)
- ARMCX6 (armadillo repeat containing X-linked 6)
- B4GALT1 (beta-1,4-galactosyltransferase 1)
- BBOX1 (gamma-butyrobetaine hydroxylase 1)
- BDH2 (3-hydroxybutyrate dehydrogenase 2)
- BLNK (B cell linker)
- C1RL (complement C1r subcomponent like)
- C5 (complement C5)
- CAT (catalase)
- CCDC28A (coiled-coil domain containing 28A)
- CCNG2 (cyclin G2)
- CDKN2C (cyclin dependent kinase inhibitor 2C)
- CDO1 (cysteine dioxygenase type 1)
- CEBPA (CCAAT enhancer binding protein alpha)
- CEP70 (centrosomal protein 70)
- CFI (complement factor I)
- CHI3L2 (chitinase 3 like 2)
- CLU (clusterin)
- CPS1 (carbamoyl-phosphate synthase 1)
- CRYAB (crystallin alpha B)
- CYFIP2 (cytoplasmic FMR1 interacting protein 2)
- DAPK1 (death associated protein kinase 1)
- DDIT4 (DNA damage inducible transcript 4)
- DDX3Y (DEAD-box helicase 3 Y-linked)
- DECR1 (2,4-dienoyl-CoA reductase 1)
- DEFB1 (defensin beta 1)
- DHRS7 (dehydrogenase/reductase 7)
- DST (dystonin)
- EFS (embryonal Fyn-associated substrate)
- EIF1AY (eukaryotic translation initiation factor 1A Y-linked)
- ERBB2 (erb-b2 receptor tyrosine kinase 2)
- F7 (coagulation factor VII)
- FADS1 (fatty acid desaturase 1)
- FGFR2 (fibroblast growth factor receptor 2)
- FGG (fibrinogen gamma chain)
- FMO5 (flavin containing dimethylaniline monoxygenase 5)
- FOXO4 (forkhead box O4)
- FXYD2 (FXYD domain containing ion transport regulator 2)
- GATM (glycine amidinotransferase)
- GDPD5 (glycerophosphodiester phosphodiesterase domain containing 5)
- GLUL (glutamate-ammonia ligase)
- GOLPH3L (golgi phosphoprotein 3 like)
- GPER1 (G protein-coupled estrogen receptor 1)
- GPM6B (glycoprotein M6B)
- GPX3 (glutathione peroxidase 3)
- GSTA4 (glutathione S-transferase alpha 4)
- HAMP (hepcidin antimicrobial peptide)
- HAUS4 (HAUS augmin like complex subunit 4)
- HDAC6 (histone deacetylase 6)
- HMGCS1 (3-hydroxy-3-methylglutaryl-CoA synthase 1)
- HMGN3 (high mobility group nucleosomal binding domain 3)
- HMOX1 (heme oxygenase 1)
- HSDL2 (hydroxysteroid dehydrogenase like 2)
- ID2 (inhibitor of DNA binding 2)
- IMPA2 (inositol monophosphatase 2)
- KAZN (kazrin, periplakin interacting protein)
- KCNJ16 (potassium inwardly rectifying channel subfamily J member 16)
- KDM5D (lysine demethylase 5D)
- KIF2C (kinesin family member 2C)
- KLF4 (KLF transcription factor 4)
- KLHDC2 (kelch domain containing 2)
- KMO (kynurenine 3-monooxygenase)
- KYNU (kynureninase)
- LIMCH1 (LIM and calponin homology domains 1)
- LMBRD1 (LMBR1 domain containing 1)
- LMO2 (LIM domain only 2)
- LSS (lanosterol synthase)
- LY75 (lymphocyte antigen 75)
- LY86 (lymphocyte antigen 86)
- MAGED1 (MAGE family member D1)
- MEGF9 (multiple EGF like domains 9)
- MINDY1 (MINDY lysine 48 deubiquitinase 1)
- MMP7 (matrix metallopeptidase 7)
- MPC2 (mitochondrial pyruvate carrier 2)
- MSMO1 (methylsterol monooxygenase 1)
- MVP (major vault protein)
- MYO10 (myosin X)
- MYO6 (myosin VI)
- NDRG2 (NDRG family member 2)
- NEDD9 (neural precursor cell expressed, developmentally down-regulated 9)
- NFIL3 (nuclear factor, interleukin 3 regulated)
- NIPSNAP1 (nipsnap homolog 1)
- NLGN4X (neuroligin 4 X-linked)
- NNT (nicotinamide nucleotide transhydrogenase)
- NREP (neuronal regeneration related protein)
- NUPR1 (nuclear protein 1, transcriptional regulator)
- PARP2 (poly(ADP-ribose) polymerase 2)
- PCK2 (phosphoenolpyruvate carboxykinase 2, mitochondrial)
- PDZK1 (PDZ domain containing 1)
- PJA2 (praja ring finger ubiquitin ligase 2)
- PPFIBP2 (PPFIB scaffold protein 2)
- PPP1R3C (protein phosphatase 1 regulatory subunit 3C)
- PSD3 (pleckstrin and Sec7 domain containing 3)
- PTX3 (pentraxin 3)
- QPRT (quinolinate phosphoribosyltransferase)
- RAB9A (RAB9A, member RAS oncogene family)
- RBKS (ribokinase)
- REEP1 (receptor accessory protein 1)
- RGN (regucalcin)
- RNASE4 (ribonuclease A family member 4)
- RPS11 (ribosomal protein S11)
- SERPINA1 (serpin family A member 1)
- SESN1 (sestrin 1)
- SFTPB (surfactant protein B)
- SFTPD (surfactant protein D)
- SIDT2 (SID1 transmembrane family member 2)
- SLC4A4 (solute carrier family 4 member 4)
- SLPI (secretory leukocyte peptidase inhibitor)
- SORBS2 (sorbin and SH3 domain containing 2)
- SULT1A1 (sulfotransferase family 1A member 1)
- SYNE2 (spectrin repeat containing nuclear envelope protein 2)
- TCEAL4 (transcription elongation factor A like 4)
- TMSB15A (thymosin beta 15A)
- TMT1A (thiol methyltransferase 1A)
- TUBA1A (tubulin alpha 1a)
- VAT1 (vesicle amine transport 1)
- WWOX (WW domain containing oxidoreductase)

Down-regulated or lower (104):
- MMP9 (matrix metallopeptidase 9)
- MAGEA3 (MAGE family member A3)
- PNO1 (partner of NOB1 homolog)
- EXOSC4 (exosome component 4)
- ANXA1 (annexin A1)
- SLC38A1 (solute carrier family 38 member 1)
- LIF (LIF interleukin 6 family cytokine)
- IGFBP4 (insulin like growth factor binding protein 4)
- DPYSL3 (dihydropyrimidinase like 3)
- IGHM (immunoglobulin heavy constant mu)
- GSPT1 (G1 to S phase transition 1)
- TFRC (transferrin receptor)
- LUM (lumican)
- CST7 (cystatin F)
- FHL2 (four and a half LIM domains 2)
- PLOD2 (procollagen-lysine,2-oxoglutarate 5-dioxygenase 2)
- IFRD2 (interferon related developmental regulator 2)
- KRT18 (keratin 18)
- RGCC (regulator of cell cycle)
- THBS1 (thrombospondin 1)
- MYH11 (myosin heavy chain 11)
- SERPINE1 (serpin family E member 1)
- ALCAM (activated leukocyte cell adhesion molecule)
- IGF1 (insulin like growth factor 1)
- ODC1 (ornithine decarboxylase 1)
- ATP1B1 (ATPase Na+/K+ transporting subunit beta 1)
- EIF1AX (eukaryotic translation initiation factor 1A X-linked)
- SPRY1 (sprouty RTK signaling antagonist 1)
- IPO13 (importin 13)
- SPTAN1 (spectrin alpha, non-erythrocytic 1)
- SLCO4A1 (solute carrier organic anion transporter family member 4A1)
- FABP5 (fatty acid binding protein 5)
- TCFL5 (transcription factor like 5)
- TFF3 (trefoil factor 3)
- SPRY4 (sprouty RTK signaling antagonist 4)
- SINHCAF (SIN3-HDAC complex associated factor)
- ICAM1 (intercellular adhesion molecule 1)
- THBS2 (thrombospondin 2)
- ADAM9 (ADAM metallopeptidase domain 9)
- ITGB5 (integrin subunit beta 5)
- EPCAM (epithelial cell adhesion molecule)
- CD9 (CD9 molecule)
- ITGA6 (integrin subunit alpha 6)
- C1QBP (complement C1q binding protein)
- CHD7 (chromodomain helicase DNA binding protein 7)
- EREG (epiregulin)
- CLIC5 (CLIC family member 5)
- CALD1 (caldesmon 1)
- AKAP12 (A-kinase anchoring protein 12)
- COL15A1 (collagen type XV alpha 1 chain)
- BZW2 (basic leucine zipper and W2 domains 2)
- HAPLN1 (hyaluronan and proteoglycan link protein 1)
- ELK3 (ETS transcription factor ELK3)
- TFPI2 (tissue factor pathway inhibitor 2)
- KRT8 (keratin 8)
- FST (follistatin)
- PHLDA1 (pleckstrin homology like domain family A member 1)
- MAP2K3 (mitogen-activated protein kinase kinase 3)
- JAG1 (jagged canonical Notch ligand 1)
- HES1 (hes family bHLH transcription factor 1)
- PTP4A3 (protein tyrosine phosphatase 4A3)
- SYNCRIP (synaptotagmin binding cytoplasmic RNA interacting protein)
- CXCL9 (C-X-C motif chemokine ligand 9)
- CYTL1 (cytokine like 1)
- MYC (MYC proto-oncogene, bHLH transcription factor)
- HBEGF (heparin binding EGF like growth factor)
- MAFF (MAF bZIP transcription factor F)
- PHLDA2 (pleckstrin homology like domain family A member 2)
- PDLIM5 (PDZ and LIM domain 5)
- ASNS (asparagine synthetase (glutamine-hydrolyzing))
- CCDC86 (coiled-coil domain containing 86)
- CILP (cartilage intermediate layer protein)
- DDX21 (DExD-box helicase 21)
- IER3 (immediate early response 3)
- CEMIP2 (cell migration inducing hyaluronidase 2)
- SULF1 (sulfatase 1)
- SPINK2 (serine peptidase inhibitor Kazal type 2)
- NOP16 (NOP16 nucleolar protein)
- REXO2 (RNA exonuclease 2)
- DUSP5 (dual specificity phosphatase 5)
- DUSP6 (dual specificity phosphatase 6)
- CXCL11 (C-X-C motif chemokine ligand 11)
- SOX17 (SRY-box transcription factor 17)
- XIST (X inactive specific transcript)
- CCND2 (cyclin D2)
- BOP1 (BOP1 ribosomal biogenesis factor)
- COL11A1 (collagen type XI alpha 1 chain)
- MMP12 (matrix metallopeptidase 12)
- STEAP1 (STEAP family member 1)
- RRS1 (regulator of ribosome synthesis 1)
- EIF5A (eukaryotic translation initiation factor 5A)
- ADM (adrenomedullin)
- FOSL1 (FOS like 1, AP-1 transcription factor subunit)
- ALDH1A3 (aldehyde dehydrogenase 1 family member A3)
- TSPAN4 (tetraspanin 4)
- NBL1 (NBL1, DAN family BMP antagonist)
- MMP2 (matrix metallopeptidase 2)
- CCN1 (cellular communication network factor 1)
- BACH2 (BACH transcriptional regulator 2)
- SNX7 (sorting nexin 7)
- CSNK1A1 (casein kinase 1 alpha 1)
- AREG (amphiregulin)
- CEMIP (cell migration inducing hyaluronidase 1)
- EPHA2 (EPH receptor A2)
